Organism: Homo sapiens
Source: Enrichr library RummaGEO DrugPerturbations 2025 (part 2 of 2)
Set type: genes differentially expressed after treatment with a drug or compound
Resource: https://rummageo.com/

Up-regulated or higher, continued:
METAP2, BBS12, PARM1, GPX3, CRADD, B3GNT2, HS3ST1, MT1X, INKA2, HERPUD1, TNFRSF19, RGS9BP, LSR, OLFML2A, MPZL1, DRC12, TINAGL1, ESYT3, WDR47, MYH9, PLCD1, PAG1, PRKCH, STOM, GPC2,
HSP90AA1, TPST1, DUSP6, CLEC16A, IQCE, SDF2, PGM2L1, SMPD1, HLA-DMB, TMEM218, PCYOX1L, SLC25A21, DHX16, FGFR3, VMP1, GIT2, DAAM1, CBARP, SIAE, KIAA0319, EHD3, SIRAL1, GJA3, MPG, ABHD6,
PEX5, SGTB, TMEM145, CAVIN2, ASAP3, ENTPD7, ADM, KIDINS220, CGREF1, UNC5B, NOSIP, SMIM29, FOXO1, LPCAT2, MAPK15

Down-regulated or lower (1682):
AARS1, ABCB10, ABCE1, ABCF1, ABHD17C, ABL1, ACIN1, ACOD1, ACOT2, ACSL5, ACTMAP, ACTN1, ACTR3, ACVR2B, ADAM8, ADAMTS1, ADAMTS12, ADAR, ADCY7, ADGRA3, ADGRE5, ADGRF5, ADI1, ADNP, ADORA2B,
ADSS2, AFAP1L1, AFG1L, AGO2, AGPAT3, AHNAK, AHRR, AIDA, AIFM2, AIMP1, AJUBA, AK4, AKAP10, AKAP7, AKAP8, AKT1S1, AKT2, ALDH16A1, ALG13, ALYREF, AMER1, AMIGO2, ANAPC7, ANGEL2, ANKLE2,
ANKMY1, ANKRD11, ANKRD44, ANLN, ANP32A, ANP32B, ANP32E, ANTXR2, ANXA3, AOPEP, AP2B1, AP5S1, APBB1IP, APH1A, APOL6, ARAF, ARF6, ARFGAP2, ARGLU1, ARHGAP11A, ARHGAP11B, ARHGAP21, ARHGAP22, ARHGAP23, ARHGAP24,
ARHGAP31, ARHGDIA, ARHGEF1, ARHGEF39, ARID1A, ARID1B, ARID2, ARMC5, ARMC6, ARMCX1, ARMCX4, ARMCX6, ARSJ, ARTN, ASB1, ASB2, ASDURF, ASPM, ASPSCR1, ASXL1, ASXL2, ATAD2, ATF4, ATF5, ATF7IP,
ATIC, ATL1, ATL3, ATN1, ATXN2L, ATXN7L2, AURKA, AURKB, AVEN, AXL, B3GALNT1, B3GNT7, BAG2, BAHCC1, BARD1, BAZ1A, BAZ1B, BAZ2B, BBX, BCAR3, BCAT1, BCL2L1, BCLAF1, BDH1, BEND3,
BHLHE40, BICRAL, BID, BIRC5, BLTP3A, BMP4, BMPR1B, BNIP1, BORCS7, BPTF, BRCA1, BRCA2, BRD1, BRD2, BRD4, BRD8, BRD9, BRIP1, BRIX1, BRMS1L, BRPF3, BTBD6, BTG3, BTN3A3, BUB1,
BUB1B, BUB3, BUD13, C11orf58, C18orf54, C19orf33, C2CD5, C8orf33, C8orf82, C9orf40, CALHM2, CAND1, CANX, CAPN15, CAPN2, CAPRIN1, CAPZA1, CARD6, CARD8, CASC3, CASD1, CAV1, CAVIN3, CBFB, CBR3,
CBX3, CBX5, CC2D1B, CCAR1, CCDC102A, CCDC137, CCDC190, CCDC43, CCDC59, CCDC9B, CCNA2, CCNB1, CCNB2, CCND1, CCNE2, CCNF, CCNO, CCT4, CCT5, CCT6A, CD163L1, CDC25A, CDC25B, CDC27, CDC42,
CDC42BPA, CDC42EP1, CDC5L, CDC7, CDCA3, CDCA4, CDCA5, CDCA7, CDCA8, CDCP1, CDK1, CDK10, CDK12, CDK13, CDK5RAP2, CDK6, CDKL1, CDKN1B, CDKN2C, CDT1, CDV3, CEBPD, CEBPG, CENPA, CENPE,
CENPF, CENPL, CENPN, CENPO, CENPU, CEP152, CEP170, CEP20, CEP97, CERS2, CFAP45, CFAP97, CFL2, CFLAR, CGAS, CHCHD4, CHD3, CHEK1, CHRAC1, CHST10, CHST14, CHST15, CHST3, CHSY3, CHTF8,
CHTOP, CIP2A, CIRBP, CISD2, CKAP2, CKAP2L, CKAP4, CKS1B, CLCF1, CLEC1B, CLIC1, CLIP1, CLIP4, CLMP, CLN6, CLOCK, CLPB, CLPP, CLSPN, CMIP, CMPK1, CMTM3, CNBP, CNOT2, CNOT9,
CNTRL, COA7, COIL, COLEC11, COLGALT1, COMMD3-BMI1, COPS3, CPEB2, CPLANE1, CPNE8, CPSF2, CPSF7, CRACR2A, CREBBP, CREBZF, CRISPLD1, CRTC1, CSDE1, CSE1L, CSF1, CSF2, CSF3, CSNK1D, CTBP1, CTBP2,
CTCF, CTDNEP1, CTDSP1, CTDSPL, CTDSPL2, CTNNB1, CTPS1, CTSD, CTSO, CUL1, CUL4A, CUL5, CUL7, CWC22, CWF19L2, CYBRD1, CYP1B1, CYP3A5, CYREN, CYTH2, CZIB, DAND5, DAZAP1, DAZAP2, DBF4,
DBN1, DBNDD2, DCAF1, DCAF15, DCAF8, DCK, DCLRE1A, DCPS, DCTD, DCTN4, DDX11, DDX17, DDX23, DDX39A, DDX39B, DDX3X, DDX54, DDX56, DDX59, DDX6, DEAF1, DEK, DELE1, DENND1B, DENR,
DEPDC1, DERPC, DGCR8, DGKH, DHDDS, DHX15, DHX30, DHX35, DIAPH3, DICER1, DIDO1, DIPK2A, DIS3L, DKC1, DLG5, DLGAP5, DNA2, DNAJA1, DNAJB12, DNAJB14, DNAJC13, DNAJC5, DNAJC7, DNAJC9, DNLZ,
DNMBP, DNMT1, DNMT3A, DOCK1, DOCK10, DOCK5, DONSON, DOT1L, DPEP3, DPY19L4, DPYSL2, DRC8, DSC3, DSCAM, DSCC1, DSG2, DSN1, DTL, DTX3L, DTYMK, DUS3L, DUSP4, DYNC1LI1, DYRK1A, DZIP1L,
E2F1, E2F3, E2F8, EARS2, ECHDC2, ECPAS, ECT2, EEF1A1, EEF1B2, EFNA5, EGFR, EHBP1, EIF1, EIF2AK2, EIF2S2, EIF3A, EIF3D, EIF3E, EIF4A1, EIF4A2, EIF4B, EIF4G1, EIF4G2, EIF4G3, EIF5,
EIF5AL1, ELF4, ELK4, ELOF1, ELOVL6, ELP3, ELP6, EMB, EMG1, EMILIN2, EMP3, ENG, ENO1, ENOSF1, EOGT, EP300, EPC1, EPC2, EPDR1, EPHX4, EPS8L2, ERAP2, ERBIN, ERCC5, ERCC6L2,
ERGIC2, ESPL1, ETV1, ETV4, EVA1A, EVI2A, EVI2B, EVPL, EWSR1, EXOSC10, EXOSC8, EZH2, F2RL1, F2RL3, FADD, FADS2, FAIM, FAM111A, FAM111B, FAM120A, FAM168B, FAM193A, FAM20B, FAM20C, FAM216A,
FAM217B, FAM219B, FANCD2, FANCI, FANCL, FASN, FASTKD2, FAT1, FBXL19, FBXL3, FBXO4, FBXO43, FBXO5, FBXW4, FEN1, FERMT1, FEZ2, FGF5, FIGN, FIZ1, FJX1, FKRP, FLII, FMC1-LUC7L2, FMNL1,
FNBP4, FNDC3A, FOSL1, FOSL2, FOXA2, FOXC1, FOXM1, FST, FSTL1, FUBP1, FUS, FUT8, FXYD5, FYCO1, FZD1, FZD8, G0S2, GABPA, GABPB1, GABPB2, GADD45GIP1, GALNT3, GAR1, GART, GAS6,
GATA3, GATAD1, GBE1, GDNF, GEMIN4, GEN1, GGNBP2, GGT5, GINS1, GINS3, GJA1, GLYCTK, GMEB2, GNAS, GNB1, GNB4, GNE, GNG12, GNL3L, GOLPH3, GOSR1, GPAT3, GPATCH4, GPD2, GPR158,
GPR17, GPR39, GPR68, GPRASP2, GPX8, GRID1, GRPEL2, GRWD1, GTF2A1, GTF2I, GTF3C2, GTF3C6, GTPBP4, GTPBP6, GTSE1, GUF1, H2AZ1, HACL2, HAS2, HASPIN, HCFC1, HDAC7, HDGF, HDGFL3, HECTD1,
HEG1, HERC6, HFE, HGSNAT, HINT1, HIPK2, HIPK3, HIRIP3, HJURP, HMGA1, HMGA2, HMGB1, HMGB2, HMGB3, HMGN1, HMGN2, HMGXB4, HNF4G, HNRNPA0, HNRNPA1, HNRNPA2B1, HNRNPA3, HNRNPAB, HNRNPC, HNRNPD,
HNRNPDL, HNRNPF, HNRNPH1, HNRNPH3, HNRNPK, HNRNPL, HNRNPM, HNRNPR, HNRNPU, HNRNPUL1, HSD17B11, HSPA8, HSPA9, HTR7, HUWE1, HYI, HYLS1, IARS1, IBA57, ICOSLG, IFI16, IFIT2, IFIT3, IFNAR1, IFNGR2,
IFRD2, IGF2BP3, IGFBP4, IGFBP7, IKZF4, IL11, IL27RA, IL4R, ILF3, IMMT, INCENP, ING5, INO80, INO80D, INPPL1, INSYN2B, INTS14, INTS3, INTS6, INTS7, IPO5, IQGAP3, IRAK1, IRF2BPL, IRS1,
ITFG2, ITGA2, ITM2A, ITPKB, ITPRID2, ITPRIPL2, ITSN2, IVNS1ABP, JADE1, JADE2, JAG1, JMJD1C, JPT2, JRK, KANSL1, KAT2A, KAT5, KAT6B, KAT7, KAZALD1, KBTBD11, KBTBD2, KBTBD4, KCNH8, KCNN4,
KCNQ5, KDM2A, KDM2B, KDM3B, KEAP1, KHSRP, KIF11, KIF14, KIF15, KIF18B, KIF20A, KIF20B, KIF22, KIF23, KIF24, KIF2C, KIF4A, KIF5B, KIFC1, KIFC3, KIRREL1, KLF2, KLHDC3, KLHL42, KMT2B,
KMT2D, KMT5B, KNL1, KNSTRN, KNTC1, KPNB1, KRI1, KRT18, L3MBTL2, LACC1, LAMB1, LAMTOR1, LANCL2, LARP1, LARP7, LARS1, LATS1, LEF1, LGALS8, LIF, LIMD2, LIN9, LMNB1, LMNB2, LMO7,
LPAR1, LPXN, LRCH1, LRFN4, LRIF1, LRIG1, LRIG3, LRP12, LRP5, LRP8, LRR1, LRRC41, LRRC8D, LSM12, LSM14A, LTAP1, LTBR, LUC7L2, MAD2L1, MAN2A1, MAN2C1, MANEA, MANEAL, MAP1B, MAP2K7,
MAP3K2, MAP3K20, MAP3K6, MAP4K4, MAPK1IP1L, MARCHF1, MARCHF6, MARVELD1, MARVELD2, MASTL, MATR3, MAU2, MAZ, MBNL1, MBNL3, MBOAT1, MCIDAS, MCM3, MCM4, MCM5, MCM6, MCM7, MCMBP, MCPH1, MCRS1,
MDC1, MDFIC, MDM2, MDM4, MECOM, MECP2, MED10, MED12, MED13, MED16, MED22, MED24, MEIS2, MELK, MEPCE, METAP1D, METTL18, METTL4, MEX3C, MGST1, MICALL1, MID1IP1, MILR1, MIS18BP1, MIX23,
MKI67, MKX, MLKL, MLLT6, MLPH, MMP14, MMS22L, MND1, MOB1A, MOCOS, MORC4, MORF4L1, MPDU1, MPHOSPH9, MPZ, MRPL13, MRPL15, MRPL3, MRPL41, MRPL45, MRPL54, MRPL58, MRPL9, MRPS16, MRPS18B,
MRPS2, MRPS27, MRPS35, MRTO4, MSANTD3, MSH3, MSH6, MSL1, MTA2, MTA3, MTCL2, MTHFD1, MTHFD1L, MTHFD2, MTIF2, MTMR1, MTMR2, MTPAP, MTR, MTX3, MUC5AC, MUSK, MYCT1, MYEOV, MYO19,
MYOF, MZF1, MZT1, N4BP2, N4BP2L2, NAA25, NASP, NAT10, NAV3, NBPF10, NBPF8, NCAPD2, NCAPG, NCAPH, NCKAP1, NCOA2, NCOA6, NDC1, NDC80, NDP, NDST1, NDUFS2, NEK6, NEK7, NELFCD,
NEMP1, NEMP2, NEXN, NFE2L1, NFKB1, NFYC, NHERF2, NHLRC1, NHLRC2, NHSL1, NIBAN1, NIBAN2, NIP7, NIPAL2, NIPSNAP3A, NME6, NMI, NMT1, NNMT, NNT, NOB1, NOD1, NOL11, NONO, NOP14,
NOP16, NOP56, NPEPL1, NPM1, NQO1, NR1D2, NR1H2, NR2C2, NR2C2AP, NR2F2, NR3C1, NRAS, NRDE2, NRG1, NRIP1, NRK, NRP1, NRROS, NSD1, NSD2, NSMAF, NSRP1, NSUN3, NSUN4, NT5C,
NT5E, NUBP2, NUCKS1, NUDT15, NUDT3, NUF2, NUMA1, NUP153, NUP155, NUP188, NUP205, NUP35, NUP50, NUP62, NUSAP1, OARD1, OBSL1, OCIAD1, ODAD2, OGFR, OGT, OPA3, OTUD4, OVCA2, PA2G4,
PABPC4, PABPN1, PAGR1, PAICS, PAN3, PARP1, PARP2, PARP4, PARP8, PARVA, PATL1, PATZ1, PBDC1, PBK, PBRM1, PBX2, PCBD2, PCBP1, PCBP2, PCDHGB2, PCF11, PCIF1, PCNA, PCNT, PCNX4,
PDCD2, PDCL3, PDE4D, PDE7B, PDGFA, PDGFC, PDLIM2, PDS5A, PDS5B, PEAR1, PEF1, PEX14, PFAS, PFN1, PGGT1B, PGLS, PHC3, PHETA2, PHF10, PHF11, PHF14, PHF19, PHF2, PHF23, PHF5A,
PHIP, PHLDA1, PHLDA2, PHTF1, PI4K2B, PIEZO1, PIGO, PIGV, PIGW, PIK3CA, PIK3CG, PITPNM2, PITX1, PKN2, PKN3, PKP3, PLAC8, PLAU, PLAUR, PLCL2, PLEC, PLEKHA6, PLEKHN1, PLK1, PLK4,
PLP2, PLPP3, PLXNA1, PLXNA2, PM20D2, PMEPA1, PMF1-BGLAP, PNISR, PNN, PNRC2, POGK, POGLUT3, POGZ, POLD3, POLDIP3, POLE, POLE2, POLE3, POLR1B, POLR2A, POLR3E, POMK, PON2, PPAN-P2RY11, PPCDC,
PPIA, PPIG, PPIL1, PPIL2, PPM1F, PPP1CB, PPP1R14B, PPP1R3E, PPP1R3F, PPP1R8, PPP2CA, PPP2R1A, PPP4R1, PPP4R3A, PPP4R3B, PPP5C, PPRC1, PPWD1, PRC1, PRDM10, PRDM11, PRDM4, PRDM5, PRDM8, PRDX3,
PRG2, PRIM1, PRKDC, PRMT1, PRMT2, PRMT3, PRMT6, PRNP, PROSER3, PRR11, PRR12, PRR19, PRR22, PRRC2A, PRRC2B, PRRC2C, PRSS23, PSAT1, PSMC3, PSMD11, PSMD7, PTBP1, PTBP2, PTGES3, PTGR3,
PTMA, PTPN11, PTPN12, PTPN14, PTPN18, PTPN9, PTPRJ, PTS, PUF60, PUM2, PUM3, PXDC1, PYGO1, QRICH1, QSER1, QTGAL, QTRT1, RAB1B, RAB27B, RAB33B, RAB43, RABEP2, RABGGTA, RABL3, RABL6,
RACGAP1, RACK1, RAD21, RAD23A, RAD23B, RAD51, RAD51AP1, RAD51D, RAI14, RAN, RANBP1, RANGAP1, RAVER1, RAVER2, RBBP4, RBBP8, RBL1, RBM22, RBM23, RBM25, RBM26, RBM3, RBM33, RBM39, RBM43,
RBM4B, RBM5, RBMX, RCBTB2, RCC1, RCC1L, RCC2, RCCD1, RCN1, RCSD1, REEP3, REPIN1, REV1, REXO1, RFC3, RFC4, RFWD3, RFX1, RFX7, RGMB, RHNO1, RHOJ, RIMS2, RIN1, RIN2,
RIN3, RIOX2, RLIM, RNASE12, RNASE3, RNASEH1, RNASEH2B, RNF103-CHMP3, RNF135, RNF138, RNF145, RNF213, RNF220, ROBO4, RPL10A, RPL13A, RPL15, RPL17-C18orf32, RPL18A, RPL27A, RPL29, RPL31, RPL4, RPL41, RPL5,
RPL6, RPL7, RPL7A, RPL7L1, RPL9, RPRD1B, RPRD2, RPS10-NUDT3, RPS11, RPS17, RPS23, RPS3A, RPS6, RPS8, RPTOR, RREB1, RRM1, RSF1, RSL1D1, RSRC2, RUNX2, RXRB, SAFB, SAMD10, SARS2,
SASS6, SATB2, SBNO2, SCAF1, SCAF11, SCAF8, SCARF1, SCMH1, SCRN1, SDC1, SEMA3A, SEMA4C, SENP1, SENP6, SEPHS1, SEPTIN7, SERBP1, SERPINB8, SERPINH1, SERTAD4, SET, SETD1B, SETD7, SETDB1, SF3B3,
SFMBT1, SFPQ, SFXN1, SGO1, SH2B3, SH2D4A, SH3GLB1, SH3PXD2A, SH3TC2, SHANK1, SHC3, SHCBP1, SHISA5, SHLD2, SHMT2, SHOX2, SHROOM1, SIAH1, SIGIRR, SINHCAF, SIPA1L1, SKA1, SKA2, SKA3, SLC16A7,
SLC1A5, SLC25A13, SLC25A15, SLC25A24, SLC25A3, SLC25A6, SLC35F2, SLC35G2, SLC35H1, SLC36A4, SLC37A2, SLC38A1, SLC39A10, SLC39A8, SLC3A2, SLC43A3, SLC5A6, SLC71A1, SLC7A1, SLC7A11, SLCO4A1, SLF2, SLITRK5, SLTM, SMAD1,
SMAD3, SMAGP, SMARCA1, SMARCA4, SMARCAD1, SMARCB1, SMARCC1, SMARCD1, SMARCE1, SMC1A, SMC4, SMG5, SMG9, SMIM10L1, SMIM30, SMIM44, SMIM7, SMN1, SMPD4, SMTN, SMURF1, SMYD2, SMYD5, SNRNP70, SNRPB,
SNRPD2, SNRPE, SNTB1, SNUPN, SNW1, SNX33, SNX5, SNX9, SOCS6, SON, SOS2, SP2, SP3, SPAG5, SPAG7, SPART, SPATS2L, SPC24, SPCS2, SPDEF, SPDL1, SPIN2B, SPIN4, SPINDOC, SPINT2,
SPNS1, SPOP, SPOUT1, SPRY2, SPRY4, SPRYD4, SPTBN1, SRCAP, SREK1, SRP9, SRPRA, SRRM1, SRRM2, SRRT, SRSF1, SRSF10, SRSF11, SRSF2, SRSF3, SRSF4, SRSF5, SRSF6, SRSF7, SRSF8, SSRP1,
SSU72, ST20-MTHFS, ST6GAL1, STAG2, STAMBPL1, STAT5A, STAT6, STIL, STING1, STMN1, STRN3, STRN4, STT3A, SUMO2, SUPT16H, SUV39H1, SUZ12, SYDE1, SYMPK, SYNCRIP, SYNJ2, SZRD1, TACC2, TACC3, TACO1,
TACSTD2, TADA2A, TAF1D, TAF5, TAF7, TAF9B, TANGO6, TAOK1, TARBP2, TARDBP, TARS1, TASOR, TAX1BP3, TBC1D2, TBC1D4, TBL1XR1, TCEAL8, TCERG1, TCF12, TCF25, TCHP, TDG, TDP1, TDRD3, TENT4A,
TET2, TET3, TFAP4, TFDP1, TFE3, TFPI, TGFB1I1, TGFBR2, TGFBRAP1, TGIF1, THBD, THOC2, THOC6, THRAP3, THUMPD1, TIAL1, TIMCC, TIMELESS, TIMM44, TK2, TLCD3A, TLE5, TLK1, TLK2, TLNRD1,
TM9SF1, TM9SF3, TM9SF4, TMA16, TMED1, TMED7-TICAM2, TMEM131, TMEM168, TMEM18, TMEM185B, TMEM200B, TMEM250, TMEM268, TMEM80, TMEM87A, TMPO, TMX4, TNFRSF12A, TNFRSF14, TNFRSF1A, TNIP1, TNPO2, TNRC18, TNS2, TNS3,
TOE1, TONSL, TOP2A, TOPBP1, TOR1A, TOR4A, TP53, TP53I3, TPGS1, TPM2, TPM4, TPX2, TRA2B, TRAF3, TRAF3IP2, TRAF5, TRERF1, TRIB2, TRIB3, TRIM27, TRIM41, TRIM44, TRIM56, TRIM65, TRIM8,
TRIOBP, TRIP12, TRIP13, TRIP6, TRIR, TRMT10A, TRMT11, TRMT2B, TRNT1, TROAP, TSR1, TTC27, TTC31, TTK, TUBA1B, TUBA1C, TUBB, TUBB6, TUBGCP3, TUBGCP5, TUG1, TUSC1, TXNDC15, TXNDC5, TYMS,
TYSND1, TYW3, U2AF1, U2AF2, U2SURP, UBA2, UBALD2, UBAP2L, UBE2C, UBE2D3, UBE2E3, UBE2J1, UBE2Q2, UBE2R2, UBE2Z, UBE3A, UBQLN2, UBR5, UBTF, UBXN8, UCK2, UFC1, UFL1, UHRF1, UNC13D,
UNC50, UNG, UNK, UQCC2, UQCRFS1, URGCP, URI1, USF2, USF3, USP1, USP13, USP21, USP22, USP24, USP25, USP5, USP7, UTP20, VAPA, VBP1, VEGFA, VEGFC, VEPH1, VEZF1, VGLL4,
VIPR1, VNN1, VPS36, VPS52, VPS54, VRK2, VSIG10, WAC, WARS2, WASF2, WDHD1, WDR13, WDR33, WDR4, WDR43, WDR6, WDR62, WDR72, WDR74, WDR76, WDR82, WEE1, WIPF1, WSB2, WWP2,
XBP1, XIAP, XK, XPO1, XPO4, XPO7, XPOT, XRCC2, XRCC5, YAP1, YARS1, YARS2, YBX1, YEATS4, YJU2, YWHAE, YWHAH, YY1, ZBED1, ZBED5, ZBED6, ZBTB1, ZBTB12, ZBTB14, ZBTB2,
ZBTB37, ZBTB38, ZC3H11A, ZC3H12C, ZC3H4, ZC3H7A, ZC3H7B, ZC3HAV1, ZC3HAV1L, ZC3HC1, ZCCHC3, ZCCHC8, ZEB1, ZEB2, ZFAT, ZFHX4, ZFP36L2, ZFP91, ZFR, ZFX, ZGRF1, ZIC2, ZMIZ1, ZMYM3, ZMYM4,
ZMYND11, ZMYND8, ZNF121, ZNF207, ZNF22, ZNF236, ZNF24, ZNF282, ZNF33A, ZNF33B, ZNF362, ZNF367, ZNF414, ZNF521, ZNF532, ZNF618, ZNF628, ZNF639, ZNF644, ZNF655, ZNF689, ZNF710, ZNF724, ZNF76, ZNF787,
ZNF804A, ZNF827, ZNF830, ZNF85, ZWINT, ZXDB, ZZZ3

Set: GSE236280 0 V 1 PANOBINOSTAT HUMAN
Study: GSE236280
